Organism: Mus musculus
Source: Enrichr library Ligand Perturbations from GEO
Set type: genes differentially expressed after treatment with a ligand
Resource: http://www.ncbi.nlm.nih.gov/geo/

Up-regulated or higher (453):
1200015M12Rik, 1200016E24RIK, Snhg16, 2010109K09Rik, Iglc3, 2210406H18Rik, 2310076G05Rik, 2310079F09Rik, 2610024D14Rik, 2610027H17Rik, 2610030P05Rik, 2700079J08Rik, C9orf72, 3930401B19Rik, 4732423E21Rik, 4733401A01Rik, 4833438C02Rik, 4833441D16Rik, 5230400M03Rik, 5330406M23Rik, 5430414B19Rik, 5430434G16Rik, 5830407P18Rik, 5830411K21RIK, 5830469G19Rik,
5930433N17Rik, 5930436O19Rik, 6030438J01, 6030451C04Rik, 6330407A03Rik, Pura, 6430537I21Rik, 9130004J05Rik, Gvin5, 9130221J17Rik, 9330112F22Rik, 9530006C21Rik, 9630019E01Rik, 9930017N22Rik, A130040M12Rik, A130071D04Rik, A130086G11Rik, A230061C15Rik, A430061O12Rik, A430102J17Rik, A630072M18Rik, A630081D01Rik, A930035D04Rik, AA407175, Acod1,
Acp5, Adamts1, Adamts4, Adamtsl4, Adcy6, Adora2b, AI131651, AI314760, AI607873, Aldh1a2, Ankrd33b, Apol7c, Arg2, Arhgef3, Arih2, Arl5b, Arrdc2, Arxes2, AU014973, AU015263, AW011738, AW112010, AW555355, B130021B11Rik, B230214O09Rik,
B230216N24Rik, B3gnt2, B830007D08Rik, B930025B16Rik, B930093H17Rik, BB070754, BC028789, Bcl2a1d, Bcl2l11, Bcl3, Bgn, Bhlhe40, Bicc1, Birc3, Blnk, Bst2, C030046G05, C130051F05Rik, C1s1, C2, C3, Birc2, C430045I18Rik, C76434, C77673,
C77805, C78513, C80425, Calhm6, Casp4, Ccl2, Ccl3, Ccl4, Ccl5, Ccl7, Ccn3, Ccn5, Ccng2, Ccrl2, Cd1d1, Cd200, Cd274, Cd38, Cd40, Cd55, Cd69, Cd83, Cdc42ep2, Cdc42ep4, Cdh11,
Cdh2, Cebpb, Cflar, Cirbp, Clec4e, Clec4n, Clk1, Cnn1, Cnn2, Col11a1, Col3a1, Col6a1, Csf2, Csf3r, Csrnp1, Csrp2, Ctsc, Ctsk, Cxcl1, Cxcl10, Cxcl16, Cxcl3, Cxcl5, Cxcr4, D15Wsu126e,
D16Ertd780e, D17Ertd165e, D230019N24Rik, D230040A04Rik, D530037H12Rik, D5Wsu152e, Ddit4, Ddx60, Dennd2b, Dkk3, Dmp1, Dnajb2, Dusp16, Dusp2, Dusp4, Dyrk2, E030024N20Rik, E230013L22Rik, E330022O07, E430024C06RIK, Ecm1, Eda2r, Ednrb, Egr2, Ehd1,
Enah, Eno2, Epb41l4a, Erbin, Errfi1, Esm1, Ets2, F10, F3, Fam20c, Fas, Fat1, Fbxl3, Fkbp10, Flrt3, Fosb, Fpr1, Fpr2, Fstl1, Fus, Gadd45a, Gadd45b, Galnt18, Gbe1, Gbp10,
Gbp2, Gbp3, Gbp6, Gch1, Gdf15, Gem, Ggct, Ghdc, Gm10036, Gm13238, Gm19710, GM19773, GM19858, GM20120, Gm20559, Gm2590, Gm2897, Gm5643, Tasl2, Gm8801, Gnai1, Gpr176, Gpr18, Gpr31b, Gpr84,
Gpr85, Gramd1a, Gsap, Gsta3, H19, H2-Q7, H2-T24, Helz2, Hilpda, Hmgcr, Hmgcs1, Hp, Hspa1b, Icam1, Ifi205, Ifi44, Ifit2, Ifitm1, Ifnb1, Ifrd1, Igf1it, Igkv6-23, Iglc2, Igsf6, Ikbke,
Il10, Il12b, Il17ra, Il1a, Il1b, Il1rn, Il23a, Il6, Insig1, Irak2, Irf1, Irf7, Irs2, Isg15, Itih2, Jag1, Jchain, Jdp2, Junb, Kdm6b, Klf7, Lancl3, Lcn2, Ldlrad3, LHFP,
LOC100505087, LOC552906, LOC553096, LOC75771, Lox, Loxl2, Lrp12, Lztfl1, Maff, Malt1, Map3k8, Marcksl1, Marco, Mcemp1, Mcoln2, Medag, Mefv, Mir1931, Mmp13, Mmp14, Ifi211, Ms4a4c, Msrb3, Mthfs, Myl9,
Nbea, Nck1, Nedd4, Nexn, Nfkbid, Nfkbie, Nfkbiz, Nipal1, Noct, Nod1, Nop58, Nr1h3, Nr4a1, Nrep, Nrp2, Nuak2, Il4i1b, Nupr1, Nxpe3, Oasl1, Oasl2, Ogn, Olr1, Optn, Orai2,
Osgin2, Osm, P2ry2, P3h4, Parp14, Parva, Pcdh19, Pde4b, Pdgfrb, Peli1, Per1, Phldb2, Pik3r5, Pim3, Piwil2, Pla2g7, Plat, Plaur, Plek, Plod2, Plpp3, Plscr1, Postn, Ppfibp2, Ppp1r15a,
Prdm1, Procr, Prr5l, Ptges, Ptgir, Ptgs2, Ptp4a1, Pvr, Pxdn, Qsox2, Rab20, Rabgef1, Ralgds, Rapgef2, Rasgef1b, Rcn3, Rel, Relb, Rep15, Rffl, Rhbdf2, Rilpl2, Ripk2, Rnf145, Rnf19a,
Rnf19b, Rsad2, Rtn2, Saa3, Sde2, Sema4c, Serpinb2, Serpinb8, Serpine2, Serpinh1, Sgms1, Sh2b2, Skil, Slamf7, Slamf8, Slc15a3, Slc22a4, Slc25a33, Slc28a2, Slc2a6, Slc31a2, Slc39a4, Slc7a11, Slc8b1, Snord89,
Snx10, Snx18, Snx7, Socs3, Sod2, Sowahc, Spata13, Spic, Sqstm1, Src, Srfbp1, Stx11, Synpo, Sytl2, Taf15, Tagap1, Tagln, Tbx15, Tent5c, Tfec, Tgfb2, Tgif1, Tgm2, Thbs1, Thbs2,
Tiparp, Tjp1, Tlr2, Tma16, Tmem88, Tnf, Tnfaip2, Tnfaip3, Tnfrsf11b, Tnfsf9, Tnip1, Traf1, Traf2, Treml4, Trim13, Trps1, Ube2q2, Usp53, Vash1, Vasp, Vcam1, Vgll3, Vnn1, Yrdc, Zc3h12c,
Zeb2, Zfp263, Zfp36

Down-regulated or lower (147):
1700003E16Rik 2010004M13Rik 2610021A01Rik 2810021J22Rik 4930503L19Rik Zfp1008 8430436C05RIK Zfp696 9230108I15Rik 9430015G10Rik 9930012K11Rik A630026N12Rik Abcb11 Actr6 Agfg2 AI467606 Ap5b1 Armc7 Arrdc3 Atg4c AU014876 B130040O20Rik BB163080 C80068 Caml
Casp2 Casp8ap2 Ccdc32 Cd300lb Cd99 Cebpa Rnf227 Clec4b1 Cryl1 Cytip Dph2 Dppa3 Dusp6 Dyrk1b Miso1 Fastkd5 Fbxo5 Fez1 Ftx Gadd45g Gdpgp1 Glra3 Ifit1bl1 Gm7072 Haspin
Hhex H2ac23 Hk1 Hmga2-ps1 Hoxa1 Hpgd Hps6 Kbtbd3 Kbtbd7 Kctd12b Klf2 Lcmt2 Lnx2 LOC100048884 LOC100504120 LOC100504128 LOC100505067 Lpar6 Lratd2 Lrrc27 Lrrc75a Lsm14b Lyl1 Med18 Mettl18
Mpo Nanp Nap1l2 Ngp Ngrn Nrip2 Padi2 Papolg Pars2 Patz1 Pcbd1 Pon1 Ptbp1 Ranbp1 Rbak Rbbp5 Rfc4 Rgs2 Rundc1 Sgo1 Sgo2a Sit1 Slc67a2 Snord104 Spryd4
Ssna1 Tefm Tent5a Thap2 Thbd Tmem106c Tmem18 Tox2 Trim65 Spdyaos Ift70a1 Txndc12 Txnip Zbtb45 Zbtb48 Zbtb9 Zc3hav1l Zfp119b Zfp12 Zfp217 Zfp229 Zfp280b Zfp35 Zfp39 Zfp41
Zfp472 Zfp51 Zfp623 Zfp65 Zfp748 Zfp760 Zfp764 Zfp790 Zfp84 Zfp85 Zfp87 Zfp955a Zfp955b Zfp958 Zfp960 Zmym1 Zfp637 Zfp74 Zfp691 Zscan2 Zscan22 Zscan25

Gene set: 17beta-estradiol_mouse_bone marrow-derived CD44+ stromal cells (StroCs)_GDS3816_ligand:29
Study: GDS3816
